Set: MGS68 Murine tibialis anterior cardiotoxin v untreated PMID 12477723
Species: Mus musculus
Database: Enrichr library SysMyo Muscle Gene Sets
Study: PMID:12477723
Set type: genes differentially expressed in disease samples or models against controls
Resource: http://sys-myo.rhcloud.com/

Up-regulated or higher (1083):
4930562C15Rik, Abcc3, Abhd12, Abhd2, Abi1, Abr, Abracl, AC116421.1, AC151712.4, Acox1, Acsl5, Acsm3, Actb, Actg1, Actn1, Actr2, Adam17, Adam8, Adamts2, Adcy3, Adcy7, Adgra2, Adgre5, Adnp2, Agfg1,
AIDASHISA5, Aif1l, Akr1a1, Alad, Alcam, Aldh3b1, Alg5, Alox5ap, Alyref, Ankfy1, Ankrd10, Ankrd13a, Antxr1, Anxa1, Anxa2, Anxa3, Anxa4, Ap1b1, Ap1s1, Ap2a1, Ap2a2, Ap3s1, Apaf1, Apobec3, Apoc2,
App, Appbp2, Aprt, Arap1, Arf3, Arf4, Arf5, Arfgap3, Por, Arhgap1, Arhgap18, Arhgap19, Arhgap45, Arhgef2, Arl6ip1, Armc10, Armc9, Armcx3, Arpc3, Arrb2, Arsa, Dok1, Asah1, Asf1b, Asl,
Asph, Atf1, Atp11c, Atp1b1, Atp1b3, Atp2a2, Atp6v0c, Atp6v0e, Atp6v1a, Atp6v1b2, Atp6v1h, Atp8b2, Rad54l, Atxn10, AW551984, Axl, Azin1, B3gnt2, Bad, Basp1, Bax, Baz1a, BC005537, Bcat1, Bcl3,
Bex1, Bex3, Bgn, Bik, Blnk, Blvrb, Bnip3l, Bok, BPIFA2DCTN2, Bptf, Brca2, Brd4, Btg1, Btk, Bzw1, C1qa, C1qb, C1qtnf6, C1ra, C1s1, Calr, Camk1d, Cand1, Canx, Capn2,
Capn6, Caprin1, Capza1, Capzb, Carhsp1, Casp1, Casp3, Casp6, Casp8, Cbl, Cbr2, Cbr3, Ccdc127, Ccdc80, Ccl24, Ccl4, Ccna2, Ccnd1, Ccnd3, Ccnf, Ccnl1, Cct8, Cd177, Cd28, Cd4,
Cd47, Cd63, Cd82, Cd83, Cd9, Cdc42se2, Cdc50b, Cdca4, Cdca7, Cdca8, Cdh2, Cdk1, Cdk2, Cdk20, Cdk2ap2, Cdk4, Cdk9, Cdkn1a, Cdkn1c, Cdkn2c, Cdt1, Ceacam15, Cenpa, Cenpe, Cenpf,
Cers2, Cfl1, Chaf1a, Chrna1, Chrng, Chst12, Cib1, Cip2a, Ckap2, Ckap4, Cks1b, Cks2, Clcn1, Clec10a, Clic1, CLIC4IAH1, Clmp, Cln3, Cln8, Clptm1l, Clstn1, Clta, Cltc, Cmip, Cmtm3,
Cnn2, Cnn3, Cnpy4, Col1a2, Col3a1, Col5a1, Col5a2, Col6a1, Col6a2, Commd10, Copg2, Copz1, Coro1c, Cox6a1, Cox7a2l, Cox8a, CPSF6SERPINB1A, Cpt1a, Crip1, Crlf3, Crtap, Csf1, Csf1r, Csf2rb, Csf3r,
Csk, Csrp2, Csrp3, Csta1, Cstf3, Ctla2a, Ctps2, Ctsa, Ctsb, Ctsc, Ctsd, Ctsh, Ctsk, Ctsl, Ctsz, Cul7, Cxcl10, Cxcl16, Cyb5r3, Cyba, Cybb, Cyp4v3, Cyria, Dab2, Daglb,
Dapk3, Dazap2, Dbn1, Dbnl, Ddah2, Ddx39a, Ddx51, Degs1, Dek, Derl2, Dhrs3, Dhx30, Dipk2a, Dmxl2, Dnah11, Dnajc11, Dnajc7, Dock7, Dok2, Dpy19l1, Dse, Dstn, Dtnb, Dtx3l, Dtymk,
Dynll1, Ecm1, Edem1, Edem2, Ednrb, Eef1a1, Eef1b2, Efhd2, Egr1, Ehd4, Eid1, Eif1a, Eif3j1, Eif4a1, Eif4e2, Eif6, Elovl6, Emb, Emc8, Emilin1, Eml4, Emp1, Enc1, Endod1, Eno1,
Eno1b, Enpp1, Epb41l2, Epn2, ERBB3PRDX4, Ergic2, Erh, Erp29, Esd, Espl1, Esyt1, Exosc8, Ezh2, Ezr, Fabp5, Fam107b, Fam171b, Fam32a, Fam91a1, Far1, Fat1, Fbl, Fblim1, Fbxl6, FBXO36SLC6A6,
Fcer1g, Fcgr2b, Fcgr3, Fgfr4, Fgfrl1, Fkbp10, Fkbp4, Flna, Flrt2, Fmr1, Fmr1nb, Fn1, Fnbp1, Fndc3a, Fndc3b, Fos, Frmd8, Frrs1, Fstl1, Ftl1, Ftl1-ps1, Fyn, G6pdx, Gak, Galk1,
Ganab, Gas1, Gas2l3, Gas7, Gdi2, Gga2, Ggta1, Gla, Glb1, Glg1, Glipr2, Glmp, Gltp, Gm10076, Gm10123, Gm10259, Gm10275, Gm14288, Gm2a, Gm5641, Gm7536, Gm8186, Gm9396, Gmds, Gmfb,
Gmnn, Gna14, Gnai2, Gnai3, Gnb1, Gng10, Gng2, Gnpda1, Gpatch4, Gpr137b, Gpsm2, Gpx8, Grb10, Grb2, Grk6, Grm7, Gsdmd, Gtpbp1, Gusb, Gsr, H2-D1, H2-Eb1, H3f3a, H3f3b, Hacd2,
Hand1, Haus3, Haus4, Hck, Heatr1, Herc1, Hexa, Hexb, Hif1a, Hip1, Hirip3, Hjurp, Hk1, Hmga1, Hmga1b, Hmga2, Hmgb3, Hmgn2, Hmgn2-ps, Hnrnpa1, Hnrnpa3, HNRNPCCD79A, Hnrnpf, Hnrnpk, Hnrnpu,
Hprt1, Hsp90aa1, Hsp90b1, Hspa5, Hspbap1, Htra2, Dap, Id1, Id2, Ier3, Ier5, Ifi30, Ifitm2, Ifnar1, Ifngr1, Igf1, Igf2, Igsf3, Igsf8, Ikbke, Il10rb, Il13ra1, Il17ra, Il18, Il2rg,
Il4ra, Ilf3, ILKRPS6KB1, Incenp, Ints2, Ip6k1, Iqgap1, Irf1, Irf8, Isyna1, Itga6, Itgb1, Itgb2, Itgb3bp, Itm2b, Itm2c, Jpt1, Jpt2, Junb, Jup, KARSSH3BGRL3, Katnbl1, Kbtbd12, Kcnh8, Kcnj8,
Kcnn4, Kdelr2, Kdm5b, Khdrbs1, Mpp1, Kif22, Kif23, Kif3b, Klf11, Klf17, Klf5, Klf6, Klhl2, Klhl42, Klhl5, KLRAQ1SDC1, Kpna2, Kpna2rt, Kpnb1, Kras, Krt18, Lamb1, Laptm5, Lca5, Lcn2,
Lcorl, Lepr, Lgals1, Lgmn, Lig1, Lilrb4b, Lima1, Limd2, Limk1, Litaf, Lman2, Lmna, Lpcat1, Lpin3, Lrp1, Lrrc17, Lrwd1, Lsp1, Ltb4r1, Lxn, Ly6e, Lyn, Lyz2, Lzts2, Macroh2a1,
Mad2l1, Mafg, Maged1, Maged2, Maip1, Man2a1, Man2b1, Mapk3, Marchf7, Marcks, Marcksl1, Mbtd1, Mcfd2, Mcl1, Mcm2, Mcm3, Mcm5, Mcm6, Mcm7, Mcoln2, Mdfic, Med10, Med11, Med28, MED40610007P14RIK,
MED7ASNS, Mef2a, Melk, Mest, Mex3b, Mfap2, Mfap4, Mfsd1, Mkrn1, Mmp13, Mmp2, Mmp23, Mms22l, Mob3a, Mocos, Morc1, Morc3, Mpdu1, Mre11a, Mrpl12, Mrpl32, Ms4a6d, Msantd1, Msh6, Msln,
Msmo1, Msn, Mt2, Mtbp, Psap, Mtf1, Mtor, Mtpn, Mvp, Mybl2, Mycl, Mydgf, Myef2, Myh9, Myl6, Myo1e, Myog, Myzap, Nab1, NADKFAM126A, Nap1l1, Nasp, Ncapd2, Ncapg2, Ncbp2,
Ncf2, Ndrg3, Ndrg4, Necap2, Nectin3, Nemp2, Neu1, Nfkbia, Nfyc, Nherf1, Nhp2, Nid1, Nid2, Nin, Ninj1, Noct, Myc, Nono, Nop56, Nop58, Npc2, Npl, Npnt, Nr2f1, Nr5a2,
Nrbp1, Nrm, Nsd2, Nsf, Nsun2, Nt5c, Nt5c2, Ntrk2, Nubp1, Nudcd2, Nudt14, Nudt21, Nudt5, Nup107, Nup93, Obsl1, Odc1, Olfm1, Olfml3, Oprl1, Orc6, Ormdl2, Osbpl11, Osbpl8, Ost4,
Ostc, Ostf1, Otud5, P2rx4, P4hb, Pa2g4, Pabpc1, Pacrg, Pak2, Papola, Parp12, Pclaf, Pcna, Pcolce2, PDGFCAP2S1, Pdgfra, Pdia3, Pdia5, Pdia6, Pdk3, Pdxk, Pea15a, Pebp1, Peg3, Pfdn5,
Pfn1, Pgam1, Pgrmc1, Phgdh, Phka2, Pid1, Pigr, Pik3cd, Pitpna, Pkp2, Pla2g15, Pla2g4a, Pla2r1, Plac8, Plagl1, Plat, Plcg2, Plin2, Plk1, Plk2, Plod3, Plp2, Plp2rt, Pls3, Pnp,
Pnpo, Pole2, Rpa2, Polr1c, Postn, Ppia, PPIBAMIGO2, Ppip5k2, Ppp1r14b, Ppp1r18, Ppp1r1a, Ppp2cb, Ppp2r1b, Ppp2r5c, Ppp4c, Ppt1, Prcp, Prkar1a, Prkar2b, Prkci, Prkd3, Prkx, Prl8a2, Prmt2, Prnd,
Pros1, Prpf31, Prpf38a, Prr5l, Cap1, Psat1, Psmd9, Ptbp1, Ptbp3, Tep1, Ptger2, Ptgfrn, Ptgr1, Ptma, Ptn, Ptpn6, Ptpra, Ptpre, Pttg1ip, Pum1, Pum3, Purb, Pvr, Pwwp3b, Pxdn,
Pxylp1, Pycard, Pygl, Pygo2, RAB1, Rab18, Rab29, Rab32, Rab3il1, Rab8b, Rabepk, RAC2MAN1C1, Racgap1, Rack1, Rae1, Ran, Ranbp1, Rap2b, Rars1, Rasa2, Rasa3, Rassf5, Rbfox2, Rbl1, Rbm14,
Rbm3, Rbms3, Rbmx, Rbmxl1, Rbpj, Rcn1, Rcc2, Rcn3, Rdh10, Renbp, Resf1, Rfc3, Rgs10, Rhoa, Rhob, Rhoc, Rhog, Rilpl2, Ripk3, Rnaseh2b, Zfp36, Rnf149, Rnf19b, Rnf26, Rnh1,
Rpl10, Rpl10-ps3, Rpl10a, Rpl12, Rpl13a, Rpl19, Rpl27a, Rpl28, Rpl29, Rpl3, Rpl39, Rpl41, Rpl6, Rpl7, Rpl7a, Rpl8, Rpl9, Rpn2, Rps10, Rps13, Rps13-ps2, Rps16, Rps18, RPS20SRM, Rps23,
Rps24, Rps3, Rps3a1, Rps4x, Rps6, Rps6ka1, Rps6ka6, Rps7, Rps8, Rpsa, Rragc, Rras2, Rrm2, Rubcnl, Runx2, S100a6, S100a9, Sae1, Sat1, Sbno2, Scamp3, Scamp5, Sdcbp, Sec61a1, SELLH2AFZ,
Septin6, Septin9, Serinc3, Serp1, Serpinb9b, Serpinh1, Sestd1, Sf3a3, Sf3b3, Sf3b4, Sfpq, Sft2d1, Sft2d1rt, Sft2d2, Sfxn1, Sgf29, Spp1, Sh3bgrl, Sh3bp5l, Sh3d19, Sh3gl1, Shkbp1, Sigmar1, Sirpa, Sirt7,
Skap2, Slbp, Slc14a1, Slc16a9, Slc1a5, Slc25a10, Gda, Slc30a5, Slc30a7, Slc31a1, Slc35a5, Slc35b4, Slc38a1, Slc39a14, Slc3a2, Slc44a1, Slc44a4, Slc4a2, Slc66a3, Slc75a1, Slc7a8, Slc9a9, Smarca5, Smarcc1, Smc1b,
Smc2, Smc4, Snrpd1, Snrpe, Snrpg, Snx2, Snx24, Snx29, Snx5, Snx8, Snx9, Soat1, Xdh, Sp1, Sp3, Spats2, Spc25, Spdl1, Spg21, Mucl2, Sptssa, Spty2d1, Sqle, Srgap3, Sri,
Srrt, Srsf1, Srsf2, Srsf3, Srsf6, Srsf7, Sspo, Ssrp1, St3gal4, St6gal1, St8sia2, Stab1, Stard3nl, Stard5, Stat2, Stk17b, Stk24, Stmn1, Strn, STT3ATRIM30A, Stx2, STXBP2TRIM46, Sulf2, Sumo3, Surf4,
Suv39h1, Syk, Synj1, Synpr, Tacc3, Taf13, Tardbp, Tbc1d10a, Tbc1d14, Tbc1d15, Tbc1d2b, Tbca, Tbcb, Tbx15, Tbx3, Tceal9, Tcf12, Tcirg1, Tent2, Tes, Tex30, Tfe3, Tfpi, Tgfbi, Tgfbr1,
Tgif1, Thbs2, Thbs3, Timeless, Tinf2, Tk2, Tkt, Tm4sf1, Tm7sf3, Tmed9, Tmem165, Tmem176a, Tmem176b, Tmem254, Tmem37, Tmem94, Tmem97, Tmpo, Tmsb10, Tmsb10b, Tmsb4x, Tnfrsf12a, Tnfrsf1b, Tnnc1, Tnnt1,
Tnnt2, Top2a, Lcp1, Tpd52, Tpgs2, Tpm3, Tpm4, Tra2b, Tram1, Trap1a, Trib1, Trim28, Trim34a, Trip13, Trip4, Trp53bp1, TRPS1SLC24A3, Trpt1, Tspan14, Tspan6, Tspo, Tspyl2, Tuba1b, Tuba1c, Tubb2b,
Tubb3, Tusc3, Tut7, Tvp23b, Txlna, TXN1HSD17B12, Txndc5, Tyrobp, Ube2i, Ube2k, Ube2l6, Ube2q2, Ube2s, Ubxn1, Uchl1, Ucp2, Ugdh, Uggt1, Ugt1a6a, Unkl, Utp18, Utrn, Vamp8, Vgll3, Vim,
Vipas39, Vps26c, Vsir, Vta1, Vwa5a, Wasf2, Wdr1, Wdr3, Wdr62, Wdr7, Wee1, Wfdc18, Wipf1, Wrnip1, Wsb1, Wwc2, Xpo4, Xrn2, Yars1, Yif1a, Ywhah, Ywhaq, Ywhaz, Zdhhc2, Zdhhc20,
Zdhhc5, Zfp1009, Zfp36l1, Zfp568, Zfp968-ps, Zmynd8, Zwilch, Zyx
